# CPC012 MCF7 6H-vu0410183-2-10.0

Organism: Homo sapiens
Source: Enrichr library LINCS L1000 Chem Pert
Set type: genes differentially expressed after treatment with a drug or compound
Resource: https://clue.io/

Up-regulated or higher (76):
- EIF5B (eukaryotic translation initiation factor 5B)
- MAGOHB (mago homolog B, exon junction complex subunit)
- ABCA4 (ATP binding cassette subfamily A member 4)
- ARHGAP19 (Rho GTPase activating protein 19)
- ZNF148 (zinc finger protein 148)
- JMJD7 (jumonji domain containing 7)
- ARHGAP22 (Rho GTPase activating protein 22)
- GTF2H3 (general transcription factor IIH subunit 3)
- C1orf35 (chromosome 1 open reading frame 35)
- CACNA1G (calcium voltage-gated channel subunit alpha1 G)
- CTBP2 (C-terminal binding protein 2)
- ERAL1 (Era like 12S mitochondrial rRNA chaperone 1)
- FAIM (Fas apoptotic inhibitory molecule)
- ATN1 (atrophin 1)
- TANK (TRAF family member associated NFKB activator)
- FGFR4 (fibroblast growth factor receptor 4)
- CDC42EP1 (CDC42 effector protein 1)
- CEP76 (centrosomal protein 76)
- GHR (growth hormone receptor)
- ETV2 (ETS variant transcription factor 2)
- EPS15 (epidermal growth factor receptor pathway substrate 15)
- AASS (aminoadipate-semialdehyde synthase)
- FBXL12 (F-box and leucine rich repeat protein 12)
- JPT2 (Jupiter microtubule associated homolog 2)
- GADD45B (growth arrest and DNA damage inducible beta)
- PLCE1 (phospholipase C epsilon 1)
- ZC3H7B (zinc finger CCCH-type containing 7B)
- ELAVL2 (ELAV like RNA binding protein 2)
- EPS8L2 (EPS8 signaling adaptor L2)
- HNRNPA3 (heterogeneous nuclear ribonucleoprotein A3)
- EFCAB11 (EF-hand calcium binding domain 11)
- ADSL (adenylosuccinate lyase)
- PAX4 (paired box 4)
- SLC27A3 (solute carrier family 27 member 3)
- DNAH3 (dynein axonemal heavy chain 3)
- CTDSP2 (CTD small phosphatase 2)
- APBA1 (amyloid beta precursor protein binding family A member 1)
- CCDC59 (coiled-coil domain containing 59)
- CCDC30 (coiled-coil domain containing 30)
- CD44 (CD44 molecule (IN blood group))
- GRN (granulin precursor)
- TFEB (transcription factor EB)
- CYP2E1 (cytochrome P450 family 2 subfamily E member 1)
- DCK (deoxycytidine kinase)
- ACVR1 (activin A receptor type 1)
- TCP11L1 (t-complex 11 like 1)
- APOE (apolipoprotein E)
- SH3BP5 (SH3 domain binding protein 5)
- PLP1 (proteolipid protein 1)
- BRAP (BRCA1 associated protein)
- ADH5 (alcohol dehydrogenase 5 (class III), chi polypeptide)
- PRCP (prolylcarboxypeptidase)
- NR4A3 (nuclear receptor subfamily 4 group A member 3)
- FLJ42627 (uncharacterized LOC645644)
- NKAPD1 (NKAP domain containing 1)
- TRIM13 (tripartite motif containing 13)
- IFT122 (intraflagellar transport 122)
- C11orf71 (chromosome 11 open reading frame 71)
- GNAZ (G protein subunit alpha z)
- ARHGEF3 (Rho guanine nucleotide exchange factor 3)
- RAP1GAP (RAP1 GTPase activating protein)
- GP6 (glycoprotein VI platelet)
- CPD (carboxypeptidase D)
- STIMATE (STIM activating enhancer)
- JUN (Jun proto-oncogene, AP-1 transcription factor subunit)
- LRP3 (LDL receptor related protein 3)
- UBQLN2 (ubiquilin 2)
- EPAS1 (endothelial PAS domain protein 1)
- DTX2 (deltex E3 ubiquitin ligase 2)
- COLGALT2 (collagen beta(1-O)galactosyltransferase 2)
- HLF (HLF transcription factor, PAR bZIP family member)
- CD3E (CD3 epsilon subunit of T-cell receptor complex)
- TLCD3A (TLC domain containing 3A)
- CTDSPL (CTD small phosphatase like)
- NPR1 (natriuretic peptide receptor 1)
- BIRC2 (baculoviral IAP repeat containing 2)

Down-regulated or lower (41):
CD3G, IFNA2, EID1, MELK, UBE3B, CDKL5, CDC42, GPR25, FN1, STAT5B, OXCT1, ELMO1, SNTB2, COL11A2, ASGR1, HNRNPH2, TFDP1, ASB1, HPRT1, SOX11, BMP1, APAF1, CABIN1, DAXX, APBA2,
CALM1, PGRMC1, ZNHIT6, GPX7, ACAD8, LSR, ZWILCH, GTF2A1, EGFR, SEC61A2, RPN1, HROB, PDE4DIP, MYL9, ZXDC, CHIC2
